Set: BRF1
Species: Homo sapiens
Database: Enrichr library LINCS L1000 CRISPR KO Consensus Sigs
Set type: genes differentially expressed after knockdown, knockout, mutation or overexpression of the named gene
Resource: https://maayanlab.cloud/sigcom-lincs/#/Download

Up-regulated or higher (242):
A2M, ABCA8, ABCB1, ABHD3, ACAA2, ACSL4, ADCY9, ADGRG2, ADO, AGT, AKR1B1, AKR1C1, AKR1C2, AKR1C3, AMIGO2, ANKRD10, ANPEP, ANXA5, APOB, APOD, ASNS, ASPH, ASS1, BTAF1, BTBD3,
C1S, C2CD5, C3, CA2, CALCA, CASP7, CCL19, CCL8, CCN3, CDC20, CEP170, CHGB, CHIC2, CHN2, CHST2, CKM, COL15A1, CP, CTSL, CXCL13, CXCL14, CXCL9, DDR2, DKK1, DLC1,
DMTF1, DNAJA3, DNAJC12, DUSP2, DUSP5, EFNA1, EGR2, ENTPD4, EPB41L3, EPS8, FABP5, FADS3, FGB, FN1, FNDC3A, FSTL1, GAL, GAS1, GCH1, GCLM, GCNT3, GLA, GMFB, GNA11, GNAS,
GNG11, GOLGA8A, GOLGA8H, GSN, GSTM3, HACD2, HMGN3, HMOX1, HOPX, HOXC6, HS2ST1, HSD17B2, HSPA1A, HSPB8, IFI44, IFI44L, IFI6, IFIT1, IFIT3, IL1RAP, IMPA1, ISG15, JMJD1C, KBTBD11, KCNE4,
KCTD9, KIF1A, KRT14, KRT17, KRT18, KRT19, KRT8, LAMA2, LAMB1, LAMP5, LDHA, LGALS1, LGALS3BP, LPAR1, LRP8, LRRC40, LSM5, LUM, LY6E, MAGEA1, MAGEA12, MAGEA3, MAGEA6, MARCKSL1, MBOAT7,
MEIS1, MFAP5, MGAT2, MRPS30, MT1E, MT1F, MT1M, MTUS1, MUC5B, MX1, MX2, NAV3, NEFM, NFATC1, NID2, NNMT, NOTCH2NLA, NPY1R, NXT2, OAS1, OGT, PARP12, PCLAF, PCOLCE, PDE4DIP,
PDGFD, PDLIM3, PDLIM5, PFN2, PHACTR2, PHLDA2, PLA2G2A, PLAAT3, PLAC8, PLK1, PLPP2, PLXDC1, PMP22, PNMA1, POSTN, PPIC, PROM1, PTP4A3, PTPN2, RABEP2, RABGGTB, RAMP1, RCAN2, REEP1, RGS16,
RGS5, RSAD2, RSRP1, RTN2, S100A10, S100A4, SCAF4, SCG2, SCG5, SCRG1, SDF4, SELENOF, SERPINE2, SERPINF1, SERPINH1, SFN, SKP2, SLC20A1, SLC2A6, SLC30A1, SLC35D1, SLC38A1, SLC39A14, SLC7A11, SLCO3A1,
SLIT2, SNAI2, SPATA20, SPATS2L, SPINK1, SPINK2, SPON2, SPRED2, SPRY1, SRPX, STARD13, SYNM, TAX1BP3, TCTA, TENM3, TENT5A, TFPI, TGFBI, TGFBR3, TIMM22, TIMP1, TIPARP, TM4SF1, TMED5, TMEM126B,
TMEM70, TNC, TNFAIP6, TNFRSF10B, TNKS, TNNI2, TSEN34, TTN, TUBGCP3, TWF1, TXLNA, UBE2S, VAMP1, XAF1, XPO7, YTHDC2, ZEB2

Down-regulated or lower (246):
GPSM3, ZNF274, CDK14, KRCC1, EIF4B, TUBA4A, RSL1D1, FIS1, SLC5A6, BAX, CLDN8, PRPF4, CLEC5A, TARP, EHF, PER1, BCL2A1, RNASE3, METRN, PITPNC1, PLBD1, TNFSF10, IL2RG, LTF, RPA2,
PPP1R3C, GPRC5A, DLST, HBB, RETN, TKT, NOD2, THEMIS2, MSLN, MNDA, IDH2, HLA-DQA1, CYBB, FGFR3, PDZK1IP1, SLPI, PDE4B, ESR1, GCA, KLK10, ALDH5A1, CARMIL1, AMPD3, ALOX5AP, LEFTY1,
PAH, PRKACA, CYP4B1, CETN2, CEACAM6, SOSTDC1, CAMP, CPA3, WWOX, ASCL1, SLC7A7, DAZAP2, ZNF395, RNASE2, SH3YL1, BIRC3, CWH43, PRTN3, BSPRY, DHRS3, EPHA1, CD9, SORL1, MGAM, SCNN1A,
ANG, BCAS3, PSAP, SERPINB3, ARHGDIB, IRF6, MAL, PECR, ID4, PGLYRP1, ALDH3B2, PI3, BBOX1, DACH1, MSRB1, ANXA3, MDH2, FOXC1, LTA4H, RASGRP1, ACSM3, CORO1A, CSGALNACT1, BCL11A, CDS1,
RNF167, CLCA2, ARG1, SPRR1B, GPC4, EML1, LCN2, SLC12A1, TACSTD2, CLU, CDH1, FMO3, MMP10, GPM6B, HILPDA, EPX, ADAT1, IDI1, CD74, RNASE6, KLK6, BLNK, FCER1A, C5AR1, SDC1,
PBX1, PDIA3, S100A7, EPHX1, S100A8, AQP9, NPEPL1, MS4A3, FABP7, NTS, PAK1, PRG2, IGFBP2, RHOB, CTSS, LAPTM5, NEBL, FPR1, NUDT9, CD48, SCEL, GATM, CYP4F3, CRISP3, SLC1A1,
NCF4, HERPUD1, MPO, ERBB4, STXBP2, LTBP1, SEC13, ZFP36L1, PADI2, TCEAL2, AUTS2, FAM171A1, ALOX5, BPI, HTRA1, PTGES, MYCL, DSG1, MREG, FGGY, TARBP1, NRN1, CSTA, BHLHE41, CTDNEP1,
MMP8, ARRB2, CSF3R, TPM4, SPINT2, DEFA4, RAD23B, ADD3, ENO2, PRKCQ, OLFM4, BMP7, AK4, SV2A, RGCC, S100A9, HK1, KLK8, HSPB1, NCF2, CDH3, F3, SSBP2, STYXL1, RNF187,
BPHL, CST7, EREG, KIF5C, TCN1, HMGA1, PNRC1, S100A12, FAIM, PADI4, FCN1, ELANE, AZIN1, PYCARD, MMP9, FOXG1, GYPC, MNAT1, BMP4, CXCL5, RAB11FIP1, RHCG, ERAP2, RAB25, NEDD9,
FAM107A, NME4, NMRK1, S100P, SHB, TLR4, CEACAM8, IGLL1, CSF2RB, ESRP1, PLA2G4A, ALDH2, ALDOB, CLC, RFNG, TNFRSF11A, RNPS1, TREM1, IVNS1ABP, MMP12, LSP1
